Gene list: BRD-U43867373_-666_A375_6.0_h_10.0_um
Species: Homo sapiens
Database: Harmonizome dataset LINCS L1000 CMAP Signatures of Differentially Expressed Genes for Small Molecules
Set type: small molecule perturbation
Association: gene-small molecule associations by differential expression of gene following small molecule perturbation
Measurement: gene expression by L1000 assay

Increased expression (81):
- 1060P11.3
- AARS1 (alanyl-tRNA synthetase 1)
- ACKR3 (atypical chemokine receptor 3)
- AGT (angiotensinogen)
- ASNS (asparagine synthetase (glutamine-hydrolyzing))
- AZGP1 (alpha-2-glycoprotein 1, zinc-binding)
- BTG2 (BTG anti-proliferation factor 2)
- BTK (Bruton tyrosine kinase)
- C1QA (complement C1q A chain)
- C1QB (complement C1q B chain)
- CA12 (carbonic anhydrase 12)
- CA2 (carbonic anhydrase 2)
- CCL4 (C-C motif chemokine ligand 4)
- CCL5 (C-C motif chemokine ligand 5)
- CD52 (CD52 molecule)
- CD69 (CD69 molecule)
- CFB (complement factor B)
- CHI3L1 (chitinase 3 like 1)
- CHI3L2 (chitinase 3 like 2)
- CLEC7A (C-type lectin domain containing 7A)
- CPA3 (carboxypeptidase A3)
- CSF2RB (colony stimulating factor 2 receptor subunit beta)
- CXCL10 (C-X-C motif chemokine ligand 10)
- CXCL13 (C-X-C motif chemokine ligand 13)
- CXCL9 (C-X-C motif chemokine ligand 9)
- ECI1 (enoyl-CoA delta isomerase 1)
- ELOVL2 (ELOVL fatty acid elongase 2)
- ENPP2 (ectonucleotide pyrophosphatase/phosphodiesterase 2)
- ESR1 (estrogen receptor 1)
- GAS1 (growth arrest specific 1)
- GBP2 (guanylate binding protein 2)
- GLUL (glutamate-ammonia ligase)
- GREB1 (growth regulating estrogen receptor binding 1)
- HLA-DQA1 (major histocompatibility complex, class II, DQ alpha 1)
- HMGB2 (high mobility group box 2)
- HMOX1 (heme oxygenase 1)
- ICAM1 (intercellular adhesion molecule 1)
- IGHM (immunoglobulin heavy constant mu)
- IGKV1-5 (immunoglobulin kappa variable 1-5)
- IGKV4-1 (immunoglobulin kappa variable 4-1)
- IGLJ3 (immunoglobulin lambda joining 3)
- IGLV2-23 (immunoglobulin lambda variable 2-23)
- IGLV3-19 (immunoglobulin lambda variable 3-19)
- IL32 (interleukin 32)
- INSIG1 (insulin induced gene 1)
- ISLR (immunoglobulin superfamily containing leucine rich repeat)
- KIF20A (kinesin family member 20A)
- MAP3K8 (mitogen-activated protein kinase kinase kinase 8)
- MTSS1 (MTSS I-BAR domain containing 1)
- NCF4 (neutrophil cytosolic factor 4)
- NFIL3 (nuclear factor, interleukin 3 regulated)
- NFKBIA (NFKB inhibitor alpha)
- NUPR1 (nuclear protein 1, transcriptional regulator)
- PBX1 (PBX homeobox 1)
- PCK2 (phosphoenolpyruvate carboxykinase 2, mitochondrial)
- PEG3 (paternally expressed 3)
- PIK3C2B (phosphatidylinositol-4-phosphate 3-kinase catalytic subunit type 2 beta)
- PLA2G2A (phospholipase A2 group IIA)
- POU2AF1 (POU class 2 homeobox associating factor 1)
- PRSS21 (serine protease 21)
- PTGS1 (prostaglandin-endoperoxide synthase 1)
- RARRES2 (retinoic acid receptor responder 2)
- RELB (RELB proto-oncogene, NF-kB subunit)
- RPL37A (ribosomal protein L37a)
- RPL38 (ribosomal protein L38)
- SAMSN1 (SAM domain, SH3 domain and nuclear localization signals 1)
- SCD (stearoyl-CoA desaturase)
- SLC39A6 (solute carrier family 39 member 6)
- SOD2 (superoxide dismutase 2)
- SOX4 (SRY-box transcription factor 4)
- TMT1A (thiol methyltransferase 1A)
- TNFAIP8 (TNF alpha induced protein 8)
- TPD52L1 (TPD52 like 1)
- TPSB2 (tryptase beta 2)
- TSC22D3 (TSC22 domain family member 3)
- TXNIP (thioredoxin interacting protein)
- VEGFA (vascular endothelial growth factor A)
- VSIG4 (V-set and immunoglobulin domain containing 4)
- WARS1 (tryptophanyl-tRNA synthetase 1)
- XBP1 (X-box binding protein 1)
- YBX3 (Y-box binding protein 3)

Decreased expression (54):
- GALNT3 (polypeptide N-acetylgalactosaminyltransferase 3)
- DKK3 (dickkopf Wnt signaling pathway inhibitor 3)
- ELK3 (ETS transcription factor ELK3)
- FABP5 (fatty acid binding protein 5)
- ALDH1A3 (aldehyde dehydrogenase 1 family member A3)
- CCN2 (cellular communication network factor 2)
- MOK (MOK protein kinase)
- SRPX (sushi repeat containing protein X-linked)
- SMAD7 (SMAD family member 7)
- ITGA6 (integrin subunit alpha 6)
- SCG3 (secretogranin III)
- CCND1 (cyclin D1)
- IER3 (immediate early response 3)
- FOSL1 (FOS like 1, AP-1 transcription factor subunit)
- DPYSL2 (dihydropyrimidinase like 2)
- RGS4 (regulator of G protein signaling 4)
- GNAS (GNAS complex locus)
- ADRB2 (adrenoceptor beta 2)
- HMGA2 (high mobility group AT-hook 2)
- LGALS1 (galectin 1)
- MAP4K4 (mitogen-activated protein kinase kinase kinase kinase 4)
- EPHA2 (EPH receptor A2)
- ADD3 (adducin 3)
- CD44 (CD44 molecule (IN blood group))
- COL5A2 (collagen type V alpha 2 chain)
- DNAJC6 (DnaJ heat shock protein family (Hsp40) member C6)
- CHGB (chromogranin B)
- AMIGO2 (adhesion molecule with Ig like domain 2)
- KRT7 (keratin 7)
- CRISP3 (cysteine rich secretory protein 3)
- IGFBP3 (insulin like growth factor binding protein 3)
- LIPG (lipase G, endothelial type)
- HGF (hepatocyte growth factor)
- PCOLCE2 (procollagen C-endopeptidase enhancer 2)
- GLIPR1 (GLI pathogenesis related 1)
- MICAL2 (microtubule associated monooxygenase, calponin and LIM domain containing 2)
- ANXA1 (annexin A1)
- SPRY2 (sprouty RTK signaling antagonist 2)
- ENC1 (ectodermal-neural cortex 1)
- ANXA5 (annexin A5)
- SCG2 (secretogranin II)
- PHLDA1 (pleckstrin homology like domain family A member 1)
- TGFBI (transforming growth factor beta induced)
- ELANE (elastase, neutrophil expressed)
- ARHGAP29 (Rho GTPase activating protein 29)
- KCTD12 (potassium channel tetramerization domain containing 12)
- DUSP6 (dual specificity phosphatase 6)
- INHBA (inhibin subunit beta A)
- DKK1 (dickkopf Wnt signaling pathway inhibitor 1)
- DST (dystonin)
- BBX (BBX high mobility group box domain containing)
- NTM (neurotrimin)
- RGS5 (regulator of G protein signaling 5)
- S100A10 (S100 calcium binding protein A10)
